# CPC006 COV644 6H-mln4924-11.1

Organism: Homo sapiens
Source: Enrichr library LINCS L1000 Chem Pert
Set type: genes differentially expressed after treatment with a drug or compound
Resource: https://clue.io/

Up-regulated or higher (119):
ARIH1 CAPZA2 EP300 ALDOB ABCA1 RIMS2 OGT ZNF783 NR2E3 HLTF DNASE1L1 NFKBIE PLSCR2 ISG20 REEP4 ERGIC3 KLK8 CMAS CD28 MELK NR3C2 PPWD1 ZNHIT6 COX7B NPR2
CAB39 ERLIN1 HLF TM9SF1 SYNGR3 NPM1 AP1M2 TIPARP XYLB ZFAND5 CLN3 ARHGAP19 CRK HAVCR1 MYO1F TADA3 CD81 IQCH USP7 FAH IMPDH1 ZNHIT2 CTSZ CAPN10 PPP6R1
POU4F2 CD24 TSKU IBTK KBTBD11 SH3BP5 TM2D3 CCDC25 NPAS2 NR3C1 XPNPEP2 DTNA VEGFA CCL5 SLC29A1 PNMA2 ITGB8 CDHR1 EHMT1 NQO2 APBA1 RPA1 LMO4 SPICE1 NR0B2
PKLR PRUNE1 NRXN2 POU4F3 SLC3A2 HEBP1 HSPG2 CTSS DNAL4 BNIP3 FAM149B1 NPEPL1 PTPN13 RREB1 B3GALT1 PPP2R5D DMWD PRPF18 LYRM1 TAF1D COX7A2 DNAI2 KRT4 MEAK7 ZNF79
PPP1R14B LLPH CASP1 ACTG1 BNC2 PTK2B AKAP13 ITCH CCKAR IQSEC3 DLEC1 COPS7B EPOR CCNK BCAR3 ERG NTRK2 ARL2BP MTCL1

Down-regulated or lower (67):
GABRR2, DHRS12, BBS7, PRKCQ, CCDC81, RUNX1, HESX1, ATXN7L1, RNH1, ATP5PO, EFCAB11, GNB1L, DIAPH2-AS1, BCL7A, CENPM, ASS1, SMAD3, CFAP410, NOP14-AS1, PLPP1, FOXJ3, DDX52, CERS4, ARID5B, CD3G,
ELAVL4, SYK, BLOC1S1, CD4, FGA, ARHGAP33, ZNF821, HBB, AKR1C1, BEX4, GABRA4, GTF2E2, NRG1, DOCK9, C2, APOE, EIF2D, GNAI3, ABHD2, LPAR2, ANKRD2, HCG4B, ADSL, APBB2, APOC1,
CELSR3, PPP2R5B, CD47, ANGPT2, C9, ETV5, BABAM2, CAPN1, ATXN10, CASP6, CDKN2D, ATN1, DCAF6, DMTN, RNPS1, GYPA, CHIC2
